Gene set: Isocorydine_NCI-H596
Species: Homo sapiens
Database: Harmonizome dataset Tahoe Therapeutics Tahoe 100M Perturbation Atlas
Description: Isocorydine perturbation in NCI-H596 cell line (Tahoe Therapeutics)
Set type: drug perturbation
Association: gene-drug perturbation associations by differential expression of gene following drug perturbation
Measurement: gene expression by RNA-seq

Increased expression (79):
- MDM2 (MDM2 proto-oncogene)
- IGF2 (insulin like growth factor 2)
- SPTBN1 (spectrin beta, non-erythrocytic 1)
- SERPINB9 (serpin family B member 9)
- RAB7A (RAB7A, member RAS oncogene family)
- FBXL8 (F-box and leucine rich repeat protein 8)
- ANKRD11 (ankyrin repeat domain 11)
- JMJD1C (jumonji domain containing 1C)
- CD109 (CD109 molecule)
- PGK1 (phosphoglycerate kinase 1)
- MBNL2 (muscleblind like splicing regulator 2)
- SBF2 (SET binding factor 2)
- PDE4D (phosphodiesterase 4D)
- CAMK2D (calcium/calmodulin dependent protein kinase II delta)
- DTNA (dystrobrevin alpha)
- CTNNA1 (catenin alpha 1)
- LPP (LIM domain containing preferred translocation partner in lipoma)
- ENO1 (enolase 1)
- PRKG1 (protein kinase cGMP-dependent 1)
- STAT1 (signal transducer and activator of transcription 1)
- PIPOX (pipecolic acid and sarcosine oxidase)
- ZBTB20 (zinc finger and BTB domain containing 20)
- DSCAM (DS cell adhesion molecule)
- HUWE1 (HECT, UBA and WWE domain containing E3 ubiquitin protein ligase 1)
- AKAP12 (A-kinase anchoring protein 12)
- CKAP4 (cytoskeleton associated protein 4)
- ZZEF1 (zinc finger ZZ-type and EF-hand domain containing 1)
- ZNF292 (zinc finger protein 292)
- MBNL1 (muscleblind like splicing regulator 1)
- JAK1 (Janus kinase 1)
- EEF2 (eukaryotic translation elongation factor 2)
- SDK1 (sidekick cell adhesion molecule 1)
- PSD3 (pleckstrin and Sec7 domain containing 3)
- HNRNPU (heterogeneous nuclear ribonucleoprotein U)
- RPL37A (ribosomal protein L37a)
- ATXN1 (ataxin 1)
- LRCH1 (leucine rich repeats and calponin homology domain containing 1)
- MED13L (mediator complex subunit 13L)
- CD55 (CD55 molecule (Cromer blood group))
- NFAT5 (nuclear factor of activated T cells 5)
- EZR (ezrin)
- HNRNPA2B1 (heterogeneous nuclear ribonucleoprotein A2/B1)
- TSC22D1 (TSC22 domain family member 1)
- INHBA (inhibin subunit beta A)
- TEAD1 (TEA domain transcription factor 1)
- TENM3 (teneurin transmembrane protein 3)
- FNDC3B (fibronectin type III domain containing 3B)
- N4BP2L2 (NEDD4 binding protein 2 like 2)
- KMT2E (lysine methyltransferase 2E (inactive))
- RPL35A (ribosomal protein L35a)
- PDZD8 (PDZ domain containing 8)
- KANSL1 (KAT8 regulatory NSL complex subunit 1)
- ARID4B (AT-rich interaction domain 4B)
- LMO7 (LIM domain 7)
- SLIT2 (slit guidance ligand 2)
- DST (dystonin)
- PICALM (phosphatidylinositol binding clathrin assembly protein)
- SERPINE1 (serpin family E member 1)
- IGF2BP2 (insulin like growth factor 2 mRNA binding protein 2)
- CTNNB1 (catenin beta 1)
- SYNE2 (spectrin repeat containing nuclear envelope protein 2)
- PARP4 (poly(ADP-ribose) polymerase family member 4)
- EPSTI1 (epithelial stromal interaction 1)
- PTBP3 (polypyrimidine tract binding protein 3)
- STK24 (serine/threonine kinase 24)
- TXNIP (thioredoxin interacting protein)
- DOCK5 (dedicator of cytokinesis 5)
- MAML3 (mastermind like transcriptional coactivator 3)
- STC1 (stanniocalcin 1)
- SPAG9 (sperm associated antigen 9)
- IFIT2 (interferon induced protein with tetratricopeptide repeats 2)
- ANXA2 (annexin A2)
- AGAP1 (ArfGAP with GTPase domain, ankyrin repeat and PH domain 1)
- GPC6 (glypican 6)
- ESYT2 (extended synaptotagmin 2)
- ARHGAP32 (Rho GTPase activating protein 32)
- ZMYND8 (zinc finger MYND-type containing 8)
- ASPH (aspartate beta-hydroxylase)
- CADM2 (cell adhesion molecule 2)

Decreased expression (73):
- GAPDH (glyceraldehyde-3-phosphate dehydrogenase)
- GPRC5A (G protein-coupled receptor class C group 5 member A)
- PTMA (prothymosin alpha)
- VIM (vimentin)
- EGFR (epidermal growth factor receptor)
- TMSB10 (thymosin beta 10)
- FN1 (fibronectin 1)
- CXCL8 (C-X-C motif chemokine ligand 8)
- EIF1 (eukaryotic translation initiation factor 1)
- HMGA2 (high mobility group AT-hook 2)
- TRIO (trio Rho guanine nucleotide exchange factor)
- TPM4 (tropomyosin 4)
- ERO1A (endoplasmic reticulum oxidoreductase 1 alpha)
- MYO6 (myosin VI)
- ERRFI1 (ERBB receptor feedback inhibitor 1)
- FTL (ferritin light chain)
- PTK2 (protein tyrosine kinase 2)
- ERC2 (ELKS/RAB6-interacting/CAST family member 2)
- ITGB1 (integrin subunit beta 1)
- NDRG1 (N-myc downstream regulated 1)
- RPS6 (ribosomal protein S6)
- NALF1 (NALCN channel auxiliary factor 1)
- RTN4 (reticulon 4)
- ARRDC3 (arrestin domain containing 3)
- MYO1E (myosin IE)
- HSPA5 (heat shock protein family A (Hsp70) member 5)
- SLTM (SAFB like transcription modulator)
- ALCAM (activated leukocyte cell adhesion molecule)
- GOLGA4 (golgin A4)
- CD44 (CD44 molecule (IN blood group))
- HSP90AB1 (heat shock protein 90 alpha family class B member 1)
- EFNA5 (ephrin A5)
- LDHA (lactate dehydrogenase A)
- PRKCA (protein kinase C alpha)
- PABPC1 (poly(A) binding protein cytoplasmic 1)
- TOP1 (DNA topoisomerase I)
- SGIP1 (SH3GL interacting endocytic adaptor 1)
- ZSWIM6 (zinc finger SWIM-type containing 6)
- PDE10A (phosphodiesterase 10A)
- ELL2 (elongation factor for RNA polymerase II 2)
- RPS3 (ribosomal protein S3)
- PEG10 (paternally expressed 10)
- PRELID2 (PRELI domain containing 2)
- RABGEF1 (RAB guanine nucleotide exchange factor 1)
- ATP11A (ATPase phospholipid transporting 11A)
- KTN1 (kinectin 1)
- TPT1 (tumor protein, translationally-controlled 1)
- GBE1 (1,4-alpha-glucan branching enzyme 1)
- YWHAZ (tyrosine 3-monooxygenase/tryptophan 5-monooxygenase activation protein zeta)
- LRP1B (LDL receptor related protein 1B)
- RPL34 (ribosomal protein L34)
- LRRFIP1 (LRR binding FLII interacting protein 1)
- HSP90AA1 (heat shock protein 90 alpha family class A member 1)
- EPS8 (EGFR pathway substrate 8, signaling adaptor)
- MT2A (metallothionein 2A)
- GMDS (GDP-mannose 4,6-dehydratase)
- ANKRD17 (ankyrin repeat domain 17)
- IMMP2L (inner mitochondrial membrane peptidase subunit 2)
- EXT1 (exostosin glycosyltransferase 1)
- GSK3B (glycogen synthase kinase 3 beta)
- PLOD2 (procollagen-lysine,2-oxoglutarate 5-dioxygenase 2)
- MYCBP2 (MYC binding protein 2)
- HERC4 (HECT and RLD domain containing E3 ubiquitin protein ligase 4)
- CANX (calnexin)
- P4HA1 (prolyl 4-hydroxylase subunit alpha 1)
- SEMA3D (semaphorin 3D)
- GOLGB1 (golgin B1)
- FLNB (filamin B)
- HSP90B1 (heat shock protein 90 beta family member 1)
- KCNMA1 (potassium calcium-activated channel subfamily M alpha 1)
- ITGA2 (integrin subunit alpha 2)
- USP34 (ubiquitin specific peptidase 34)
- PPP6R3 (protein phosphatase 6 regulatory subunit 3)
